Gene set: CPC003 PC3 6H-sch 442416-10.0
Species: Homo sapiens
Database: Enrichr library LINCS L1000 Chem Pert
Set type: genes differentially expressed after treatment with a drug or compound
Resource: https://clue.io/

Up-regulated or higher (20):
- SOS2 (SOS Ras/Rho guanine nucleotide exchange factor 2)
- RAB11B (RAB11B, member RAS oncogene family)
- CCKAR (cholecystokinin A receptor)
- MEAK7 (MTOR associated protein MEAK7)
- LCN2 (lipocalin 2)
- RETSAT (retinol saturase)
- ARHGDIA (Rho GDP dissociation inhibitor alpha)
- OGFOD1 (2-oxoglutarate and iron dependent oxygenase domain containing 1)
- CRBN (cereblon)
- STK17A (serine/threonine kinase 17a)
- PTMA (prothymosin alpha)
- RPA2 (replication protein A2)
- HIC2 (HIC ZBTB transcriptional repressor 2)
- DPF2 (double PHD fingers 2)
- KCNMA1 (potassium calcium-activated channel subfamily M alpha 1)
- PRB1 (proline rich protein BstNI subfamily 1)
- L1CAM (L1 cell adhesion molecule)
- NPHS1 (NPHS1 adhesion molecule, nephrin)
- ZNF329 (zinc finger protein 329)
- HUS1 (HUS1 checkpoint clamp component)

Down-regulated or lower (8):
ADAMTS7 AFF1 CACNB1 CEP85 COPE FBN1 LINC00588 NRF1
